Organism: Rattus norvegicus
Source: Enrichr library DrugMatrix
Set type: genes differentially expressed in rat or human cells and tissues after a compound
Resource: https://ntp.niehs.nih.gov/drugmatrix/

Up-regulated or higher (294):
Mbd3, Pdia3, Mtus1, Adprhl1, Acta1, Rrad, Smarcd3, Tst, Mybpc3, Rps10, Rpl12, Inhbe, Hip1, Per1, Rxrg, Psmc4, Babam2, Prph, Htra3, Tcea3, Smim7, Rps15, Nmnat3, Lzts2, Hspa4,
Wdr83os, Pfdn1, Smad5, Ccnd2, Psmd2, Cops6, Ndrg4, Nlgn2, Rps3a, Anpep, Pola2, Mlycd, Fahd2a, Tbca, Lrpprc, Perp, Rpsa, Unc119, Psmc2, Ubqln4, S100a1, Fzd5, Msrb1, Psmd3, Tsc22d4,
Scn4a, Csnk1d, Rps11, Kdelr1, Tacr1, Acads, Zfp469, Akr1b1, Hk1, Rab11a, Hsd17b12, Btg2, Akr1d1, Coq3, Nptxr, Lias, Hcfc1r1, Arl6ip5, Alad, Ap2m1, Decr1, Use1, S100a4, Efr3a, Slc4a3,
Dsp, Ptges2, Atp5mc2, Foxa3, Taldo1, Pdlim1, Hdac5, Tmed2, Mrps14, Micos10, LOC100910558, Obscn, Sgta, Dcakd, Got2, Pld2, Trim63, Pi16, Rab12, Slc25a3, Psmd11, Hadhb, Cpt2, Pccb, Slc25a20,
Map1a, Fos, Arid2, Kcnk2, Tmem51, Hadh, Acat1, Rnf166, Eif2s1, Pcyt1a, Fam111a, Rps6, Kcna2, Slc35f5, Vps51, Adra1b, Eif4e2, Hspa8, Adora3, Pgm1, Chst10, Banf1, Folr1, Mdh1, Dusp2,
Gatad2b, Rnps1, Plpp7, Ezr, Popdc2, Ctsh, Ctnnal1, Ddit4l, Txnip, Casq2, Cyb5b, Nfib, Fxr2, Lynx1, Pgm2, Depp1, Ier2, Acadvl, Ndufb10, Nr0b2, Ckm, Fth1, Psma1, Lamtor1, Hspb7,
Akr1a1, Mag, Zfp36l1, Ccng1, Chd4, Rpl10a, Jtb, Faap24, Pgap6, Pecr, Naxe, Phldb1, Nexn, Mrpl11, Pdk2, Tuba1b, Ghdc, Gpr21, Ibsp, Ccn2, Fundc1, Swi5, Gsta2, Mrps35, Glod5,
Chchd3, Ehd2, Ifngr1, Rpl10, Dctn5, Efnb3, Vdac2, Pde2a, Iftap, Egr1, Rabl6, Idh3g, Srsf11, Eef2, Srsf5, Hmga2, Armc8, Eif4g2, Hrg, Dapk1, Myo9b, Tie1, Fitm1, Lamp1, Cbx6,
Shank3, Msl3, Tob2, Copb2, Etf1, Acsl1, Aph1a, Mgp, Kcnt1, Eci3, Atp1b1, Tnfsf12, Suox, Med1, Pfkm, LOC100125365, Tagln2, Ndufs7, Mrps9, C13h1orf115, Pklr, Ube2j2, Anxa5, Adamts1, Smtn,
Pacsin2, Vegfb, Mtx2, Cuta, Ppm1f, Atp5mf, Atf3, Ppp1r18, Ipo13, RGD1564906, Mrps23, Raly, Gldc, Crat, Sertad1, G0s2, Rack1, Gypc, Abcb6, Zfp36, Mpst, Coq5, Capn15, Prpsap2, Ywhah,
Srrm2, Ppp4r3a, Pdk1, Atp5f1d, RGD1561181, Cav3, Zeb1, Chkb, Sars1, Ak3, Pabir1, Ppp2r1b, Hltf, Acot13, Xirp1, Baat, Stx4, Mmp2, Acadl, Alas1, Arhgap21, Dyrk2, Herpud1, Dhrs7c, Aqp7,
Dusp5, Cidea, Tnni3k, Slc4a1ap, Mylk3, Gstp1, Hipk2, Prdx1, Khk, Isca1, Mrpl17, Tnnt2, Ndufaf8, Parp1, Bsg, Gclm, Pcsk7, Asic3, Psme1

Down-regulated or lower (305):
Abra, Acaa2, Acadm, Acta2, Adam15, Afg3l2, Auh, Agrn, Aifm1, Aldh3a2, Aldh6a1, Alpk3, Amfr, Anapc11, Anapc5, Anp32e, Anxa1, Aoc3, Apoo, Arl2bp, Armcx3, Atp5f1a, Atp5f1c, Atp5mc1, Atp5mc3,
Atp5pb, Atp5po, Atp6v1c1, Atp6v1f, Bag3, Baiap2, Bcas2, Bckdhb, Bri3, Btbd1, Bzw2, C17h6orf62-ps1, C1qbp, C1qc, C20h6orf136, Calm2, Calm3, Card19, Cav1, Cavin1, Cavin3, Ccdc47, Ccni, Cd1d1, Cd36,
Cdv3l1, Cep85, Cggbp1, Ciao2b, Ciapin1, Cipc, Cisd1, Clpx, Clu, Coa5, Col4a1, Col4a5, Col6a3, Copa, Cops9, Coq10a, Cox5a, Cox7b, Cox8b, Cryab, Cs, Csde1, Csrp3, Cstb, Cul3,
Cxcl11, Dab2ip, Dcn, Ddc, Ddi2, Dennd5a, Dhrs11, Dlat, Dnpep, Doc2g, Dpagt1, Dstn, Ece1, Echs1, Egln1, Ehd1, Eif3a, Eif4a1, Eln, Esd, Etfb, Fabp4, Fam162a, Fam174a, Fbxo9,
Fech, Fhl1, Fhl2, Fmc1, G3bp2, Gabarap, Gadd45a, Galnt2, Gbe1, Gda, Gja1, Glul, Gnb1, Gpc1, Gpcpd1, Grn, Guk1, Hacd1, Hhatl, Hibadh, Hmgn3, Hnrnpk, Hnrnpm, Hopx, Hprt1,
Hrc, Hsbp1, Hspa5, Hspb6, Igfbp6, Immt, Inha, Inpp5a, Irf7, Isg20l1, Itgb1, Itm2c, Ivd, Jade1, Kansl2, Kcnk3, Kiaa1191, Klc1, Klhl41, Pnp, Krcc1, Lamtor3, Ldha, Ldhal1, Ldhb,
Lgals3bp, Lix1l, Lmcd1, Lmod2, LOC120101643, LOC685548, LOC690109, Lrrfip2, Lsm14a, Ltap1, Ltbp4, Luc7l2, Macrod1, Maf1, Mavs, Mdh2, Mfap5, Mims1, Mrfap1, Mrpl28, Mrpl43, Mrps7, Mxd4, Myadm, Myl3,
Nap1l4, Napa, Ndufa3, Ndufa5, Ndufb11, Ndufb5, Ndufb8, Ndufs2, Ndufv2, Nme2, Nomo1, Nptn, Nrep, Nudt4, P4hb, Pacc1, Pcbp1, Pde4dip, Pdk4, Penk, Pgk1, Pitpnb, Pkp2, Plcg1, Plec,
Pln, Pmpca, Pnrc1, Poglut3, Postn, Ppp1r12c, Ppp1r14c, Ppp2ca, Prc1, Prkar1a, Prpf6, Psma2, Psma6, Psmb7, Ptgr2, Ptpn11, Ptpn7, Rab6a, Ran, Rbbp7, Rcan2, Retreg1, Retsat, Rhot1, Rnase4,
Rnf10, Rnpep, Rock2, Rpl23, Rpl29, Rpl39, Rpl6, Rps19, Rps20, Rps8, Rraga, Scn7a, Scp2, Sdcbp, Sdhb, Sdhd, Selenop, Selenow, Sert1, Sh3bgr, Shb, Sirt5, Slc25a4, Slc38a2, Sln,
Smpd1, Snx33, Snx5, Sod2, Sorbs1, Sorbs2, Sox18, Sparc, Sptbn1, Src, Stat3, Sub1, Sumo3, Sypl1, Tagln, Tcp11l2, Tgoln2, Thada, Timm10, Tjp1, Tm9sf2, Tmed7, Tmem11, Tmem204, Tmem256,
Tmem38a, Tmpo, Tns1, Tpd52l1, Tpm2, Tppp3, Tprg1l, Tpt1, Trex1, Tsc22d1, Tspan3, Txn1, Ube2b, Ube2f, Ubl3, Ucp2, Ugp2, Uqcrc2, Uqcrh, Uso1, Usp28, Vdac3, Vim, Wls, Wsb2,
Ybx1, Ybx3, Ythdf3, Zfand6, Zfp36l2

Gene set: Metoprolol-1200 mg/kg in Water-Rat-Heart-3d
